# KPT-185

Organism: Homo sapiens
Source: Enrichr library LINCS L1000 Chem Pert Consensus Sigs
Set type: genes differentially expressed after treatment with a drug or compound
Resource: https://maayanlab.cloud/sigcom-lincs/#/Download

Up-regulated or higher (246):
AAMDC, ABCA8, ABHD4, ABHD6, ACKR3, ACSF2, ACSL5, ACTA2, ADA, ADAMTS5, ADIPOQ, ADM, ALDH1A3, ALDOC, AMOTL2, ANGPTL2, ARHGAP17, ARID4B, ARID5B, ARMCX1, ASPA, ATF3, ATP9A, AXL, BBOX1,
BDH2, BRD8, BST2, BTBD3, C1QB, CACNA1A, CADM1, CASP2, CCL8, CCN1, CCN2, CCNL1, CCP110, CD36, CD55, CD59, CD99, CDKN1A, CDKN2C, CFI, CHGB, CITED2, CLEC2B, CLU, COPS7A,
COQ8A, CRABP2, CST3, CTR9, CTSA, CTSL, CTSZ, CYP26B1, CYP4B1, DHRS2, DUSP14, DUSP6, E2F2, ECM1, EDN1, EDN3, EGFL6, EMP1, ENPEP, EPB41L3, F13A1, FABP4, FAM13B, FBXL12, FDXR,
FMO2, FOSB, FOXO4, FRS2, FSTL1, FZD2, GABARAPL1, GADD45B, GAS1, GBP2, GLIPR1, GNG11, GPRC5B, GSTA1, HERC5, HERC6, HES1, HEY1, HLA-A, HLA-B, HMOX1, HNMT, HOXA5, HOXB7, HOXC6,
HSPA1A, HSPA2, ID1, ID2, ID3, IER3, IFI44, IFI44L, IFI6, IFIT1, IFIT2, IFIT3, IFITM1, IFITM2, IFITM3, IGF1R, IGFBP5, INPP4B, ISG15, JADE2, KRT23, LGALS3BP, LGMN, LIMA1, LIMCH1,
LOX, LRRC17, LXN, LY6E, MAFB, MAGEA1, MAGEA11, MAGEA12, MAGEA3, MAGEA6, MARCKSL1, MDM2, MECOM, MED1, MPPED2, MSX1, MT1E, MT1F, MT1G, MT1H, MT1HL1, MT1M, MT1X, MT2A, MTCL1,
MTF2, MTUS1, MX1, MX2, MYC, MYL9, NET1, NOX4, NPR3, NR4A2, NREP, NUAK1, OAS2, OLFML3, OLR1, OSR2, PAK1, PBXIP1, PCNA, PDGFD, PDZK1, PEG10, PELI2, PLAAT3, PLAAT4,
PLAC8, PLEKHA5, PLIN2, PLK2, POSTN, PPARG, PRAME, PROCR, PRSS23, PSCA, PVALB, PXDN, RALGDS, RBP1, RCAN1, RET, RHOBTB1, RND3, RPS27L, RSAD2, RTN2, RTP4, S100A13, S100A4, S100A8,
SAMD9, SCGB1D2, SCGB2A1, SCGB2A2, SELENOP, SERPING1, SESN1, SEZ6L2, SLC2A5, SLC30A1, SLC35E3, SMAD3, SMARCA1, SNAI2, SNAPC1, SP100, SP110, SPARCL1, SPATA20, SV2B, TAGLN, TBX3, TENT5A, TFPI, TGFBR3,
TIMP2, TIMP4, TIPARP, TLR3, TMEM230, TNFRSF1A, TNFSF4, TOB1, TOB2, TP53, TP53I3, TPM2, TRIM22, TUBA1A, UCP2, VAMP8, WIF1, ZDHHC11, ZFAND5, ZIC1, ZNF83

Down-regulated or lower (244):
PELI1, DBF4, RACGAP1, CSTA, MAD2L1, JMJD6, MMP12, CCL20, GNAL, LARP1, LCN2, FKBP11, SLC7A1, PAK2, TNFRSF17, TCL1A, DHCR24, ASNS, ITPR3, ODC1, MTERF3, CTPS1, FADS2, STXBP2, PCP4,
MFHAS1, DMAC2L, AKR1B10, MMP1, PTDSS1, NPDC1, GRB10, GMPS, SCD, SERPINA1, MCM4, LRIG1, FGL1, EPHA3, BIK, MYO1D, CP, TNC, CDC45, BDH1, GINS1, UBE2G2, CHI3L1, ZBED2, SATB2,
CSNK2A2, DTL, RRM2, TACC3, CHMP4A, UGT2B28, SLC1A4, SLC38A1, TBC1D9B, AGPAT5, SLCO1B3, KYAT3, TNIK, HMMR, JCHAIN, LBR, UBR7, GPX2, TMEM106B, PPA2, MYH10, NR1H2, TRIB3, TEAD4, STEAP1,
FANCI, TGM2, ENOPH1, CIRBP, CYP51A1, MLXIP, EIF1AY, PSAT1, EIF4EBP1, CSF2RB, CHCHD3, CBS, IGF2BP3, HSPA13, QPCT, POU2AF1, AURKA, LRRC59, PLP2, TMEM243, ENO2, MUC16, CCL19, PFKP, ALCAM,
DESI2, NDUFS7, RFC5, RBM3, PBK, RPS4Y1, ADGRG2, SVIL, GINS2, GMDS, E2F5, OSBPL3, MUC5B, DHCR7, BAD, SRM, ARHGEF10, CYP1B1, ATP11B, ANXA4, PYGB, HNRNPA3, TCEA1, ITGB3BP, MELK,
COPZ1, FZD5, PLS1, AFP, RIOX2, LMNB2, INSIG1, COQ2, DEGS1, SOD2, RTN3, IMPDH2, SQLE, MSMO1, ECT2, FDPS, CXCL9, PRIM1, ADK, CHST2, SHB, F12, LEF1, HGD, COL14A1,
PAX5, CNOT7, FBXW2, TTC3, MAMLD1, SLC25A6, UGT2B15, RUFY1, S100A12, LPCAT1, RNF130, MTHFD2, CCNI, LTF, VPS51, PHLDA2, LOXL1, ABCC4, ATP2A3, PRELP, CCNB1, CDKN3, LAPTM4B, LAMC2, MOXD1,
MMP7, GREM1, FTH1, IGFBP1, EHBP1L1, BIRC3, HADH, XPOT, ICAM2, CREB3L2, VRK1, PLGRKT, MAPKAPK3, FADS1, ANXA3, MCM6, NSD2, UPP1, PPP3CA, CRYBG3, CTSK, CTDSPL, TSPAN8, EIF5A, RELB,
TRAPPC3, KCTD12, PSMG1, PDGFA, DPYSL3, MAOA, CHD1L, CDCA4, DDIT4, CCNB2, HELLS, SLC3A1, CRIP2, FGF13, ST6GAL1, GTSE1, FCRL2, PYCR1, PBX3, PRC1, RPS5, SLC7A11, DYNLT1, MGAT4B, MKI67,
CRTAP, MMP3, FAM171A1, ITIH2, MYBL1, ATP2B1, FABP1, OLA1, GUCY1A1, EIF2AK1, PCK2, TPD52, TIMELESS, IPO13, ESRP1, HOMER1, SERPINE2, BGN, MCM2
